# thioperamide-5270

Organism: Homo sapiens
Source: Harmonizome dataset CMAP Signatures of Differentially Expressed Genes for Small Molecules
Set type: small molecule perturbation
Association: gene-small molecule associations by differential expression of gene following small molecule perturbation
Measurement: gene expression by microarray

Increased expression (100):
- SSTR5 (somatostatin receptor 5)
- RAPGEFL1 (Rap guanine nucleotide exchange factor like 1)
- ARAP1 (ArfGAP with RhoGAP domain, ankyrin repeat and PH domain 1)
- MTA1 (metastasis associated 1)
- ING2 (inhibitor of growth family member 2)
- UNC13A (unc-13 homolog A)
- UNC119 (unc-119 lipid binding chaperone)
- SLC26A4 (solute carrier family 26 member 4)
- CLDN18 (claudin 18)
- ORAI2 (ORAI calcium release-activated calcium modulator 2)
- ME1 (malic enzyme 1)
- LEFTY2 (left-right determination factor 2)
- NMNAT2 (nicotinamide nucleotide adenylyltransferase 2)
- PTAFR (platelet activating factor receptor)
- CDKN2D (cyclin dependent kinase inhibitor 2D)
- ITGA3 (integrin subunit alpha 3)
- RUNX1 (RUNX family transcription factor 1)
- RPL35A (ribosomal protein L35a)
- PAK4 (p21 (RAC1) activated kinase 4)
- ATG10 (autophagy related 10)
- FOXG1 (forkhead box G1)
- CD4 (CD4 molecule)
- GSTT4 (glutathione S-transferase theta 4)
- CRHR2 (corticotropin releasing hormone receptor 2)
- SRF (serum response factor)
- PITPNM1 (phosphatidylinositol transfer protein membrane associated 1)
- CD6 (CD6 molecule)
- EGR3 (early growth response 3)
- TBC1D2 (TBC1 domain family member 2)
- PKNOX1 (PBX/knotted 1 homeobox 1)
- SERPINB3 (serpin family B member 3)
- KSR1 (kinase suppressor of ras 1)
- MX1 (MX dynamin like GTPase 1)
- ONECUT1 (one cut homeobox 1)
- CD70 (CD70 molecule)
- PTGER3 (prostaglandin E receptor 3)
- SLC7A8 (solute carrier family 7 member 8)
- RRAGD (Ras related GTP binding D)
- MALL (mal, T cell differentiation protein like)
- CEP41 (centrosomal protein 41)
- DGCR2 (DiGeorge syndrome critical region gene 2)
- XYLB (xylulokinase)
- ZFP36L2 (ZFP36 like 2 zinc finger CCCH-type)
- LOC284244
- BAZ2A (bromodomain adjacent to zinc finger domain 2A)
- TRPC4 (transient receptor potential cation channel subfamily C member 4)
- PCBP3 (poly(rC) binding protein 3)
- DCN (decorin)
- GLB1L (galactosidase beta 1 like)
- GREB1 (growth regulating estrogen receptor binding 1)
- ZNF37BP (zinc finger protein 37B, pseudogene)
- COL14A1 (collagen type XIV alpha 1 chain)
- DIAPH2-AS1 (DIAPH2 antisense RNA 1)
- CD83 (CD83 molecule)
- PRSS12 (serine protease 12)
- HFE (homeostatic iron regulator)
- MMRN2 (multimerin 2)
- EHD2 (EH domain containing 2)
- COL1A1 (collagen type I alpha 1 chain)
- CTSS (cathepsin S)
- SDC3 (syndecan 3)
- ANKRD55 (ankyrin repeat domain 55)
- TBR1 (T-box brain transcription factor 1)
- ADAMTS13 (ADAM metallopeptidase with thrombospondin type 1 motif 13)
- GP2 (glycoprotein 2)
- CNTN1 (contactin 1)
- ATF7IP (activating transcription factor 7 interacting protein)
- COL19A1 (collagen type XIX alpha 1 chain)
- DMXL2 (Dmx like 2)
- ARSD (arylsulfatase D)
- ACADS (acyl-CoA dehydrogenase short chain)
- ENOX1 (ecto-NOX disulfide-thiol exchanger 1)
- TJAP1 (tight junction associated protein 1)
- DUSP6 (dual specificity phosphatase 6)
- CLDN17 (claudin 17)
- AAK1 (AP2 associated kinase 1)
- FBXO41 (F-box protein 41)
- PIM1 (Pim-1 proto-oncogene, serine/threonine kinase)
- PADI3 (peptidyl arginine deiminase 3)
- ERCC2 (ERCC excision repair 2, TFIIH core complex helicase subunit)
- RASAL2 (RAS protein activator like 2)
- GRIA4 (glutamate ionotropic receptor AMPA type subunit 4)
- ITGB3 (integrin subunit beta 3)
- IL18 (interleukin 18)
- PLTP (phospholipid transfer protein)
- CACNA1I (calcium voltage-gated channel subunit alpha1 I)
- CYP2W1 (cytochrome P450 family 2 subfamily W member 1)
- IQCC (IQ motif containing C)
- FN1 (fibronectin 1)
- CDO1 (cysteine dioxygenase type 1)
- SLC2A1 (solute carrier family 2 member 1)
- A2M (alpha-2-macroglobulin)
- TMT1A (thiol methyltransferase 1A)
- BIRC7 (baculoviral IAP repeat containing 7)
- PCDHGB6 (protocadherin gamma subfamily B, 6)
- GGT1 (gamma-glutamyltransferase 1)
- RGS12 (regulator of G protein signaling 12)
- PCDH1 (protocadherin 1)
- PLXNB3 (plexin B3)
- LAIR1 (leukocyte associated immunoglobulin like receptor 1)

Decreased expression (96):
- ACTL8 (actin like 8)
- APBB3 (amyloid beta precursor protein binding family B member 3)
- ARC (activity regulated cytoskeleton associated protein)
- ARHGDIG (Rho GDP dissociation inhibitor gamma)
- ARRB1 (arrestin beta 1)
- AUTS2 (activator of transcription and developmental regulator AUTS2)
- BLNK (B cell linker)
- BRINP2 (BMP/retinoic acid inducible neural specific 2)
- C19orf73 (chromosome 19 open reading frame 73)
- C6orf47 (chromosome 6 open reading frame 47)
- CARF (calcium responsive transcription factor)
- CCDC68 (coiled-coil domain containing 68)
- CEP85 (centrosomal protein 85)
- CFAP69 (cilia and flagella associated protein 69)
- CHML (CHM like Rab escort protein)
- CHRNA9 (cholinergic receptor nicotinic alpha 9 subunit)
- CLDN15 (claudin 15)
- CNGB3 (cyclic nucleotide gated channel subunit beta 3)
- CNR2 (cannabinoid receptor 2)
- CXXC4 (CXXC finger protein 4)
- DBF4B (DBF4B-CDC7 kinase regulatory subunit)
- DNM1 (dynamin 1)
- DPY19L1P1 (DPY19L1 pseudogene 1)
- DRD1 (dopamine receptor D1)
- FAM110B (family with sequence similarity 110 member B)
- FGF23 (fibroblast growth factor 23)
- FGL1 (fibrinogen like 1)
- FLT4 (fms related receptor tyrosine kinase 4)
- FRMD1 (FERM domain containing 1)
- GABRR2 (gamma-aminobutyric acid type A receptor subunit rho2)
- GID4 (GID complex subunit 4 homolog)
- GNG13 (G protein subunit gamma 13)
- GNG3 (G protein subunit gamma 3)
- GPATCH3 (G-patch domain containing 3)
- GPR21 (G protein-coupled receptor 21)
- GUCY1A2 (guanylate cyclase 1 soluble subunit alpha 2)
- H1-3 (H1.3 linker histone, cluster member)
- H3C6 (H3 clustered histone 6)
- HAMP (hepcidin antimicrobial peptide)
- HIVEP3 (HIVEP zinc finger 3)
- HMOX1 (heme oxygenase 1)
- IFI27 (interferon alpha inducible protein 27)
- IL4R (interleukin 4 receptor)
- IMPDH1 (inosine monophosphate dehydrogenase 1)
- IRF2BP1 (interferon regulatory factor 2 binding protein 1)
- KDM8 (lysine demethylase 8 (putative))
- KLC2 (kinesin light chain 2)
- LAMB3 (laminin subunit beta 3)
- LRFN3 (leucine rich repeat and fibronectin type III domain containing 3)
- LY6D (lymphocyte antigen 6 family member D)
- MAPK8 (mitogen-activated protein kinase 8)
- MTCP1 (mature T cell proliferation 1)
- MTNAP1 (mitochondrial nucleoid associated protein 1)
- OR2B6 (olfactory receptor family 2 subfamily B member 6)
- OR7E156P (olfactory receptor family 7 subfamily E member 156 pseudogene)
- P2RY1 (purinergic receptor P2Y1)
- PCDHB3 (protocadherin beta 3)
- PCTP (phosphatidylcholine transfer protein)
- PDE8B (phosphodiesterase 8B)
- PENK (proenkephalin)
- PIPOX (pipecolic acid and sarcosine oxidase)
- PLEKHO2 (pleckstrin homology domain containing O2)
- PMCH (pro-melanin concentrating hormone)
- POFUT1 (protein O-fucosyltransferase 1)
- POLL (DNA polymerase lambda)
- POLR1F (RNA polymerase I subunit F)
- PTGER2 (prostaglandin E receptor 2)
- RAI2 (retinoic acid induced 2)
- RFPL3 (ret finger protein like 3)
- RGS2 (regulator of G protein signaling 2)
- RNF122 (ring finger protein 122)
- RNF43 (ring finger protein 43)
- RPAP1 (RNA polymerase II associated protein 1)
- S100A4 (S100 calcium binding protein A4)
- S100A9 (S100 calcium binding protein A9)
- SH3BGR (SH3 domain binding glutamate rich protein)
- SLC44A1 (solute carrier family 44 member 1)
- SLC46A3 (solute carrier family 46 member 3)
- STK16 (serine/threonine kinase 16)
- STON1 (stonin 1)
- TARP (TCR gamma alternate reading frame protein)
- TAS2R10 (taste 2 receptor member 10)
- TEX14 (testis expressed 14, intercellular bridge forming factor)
- TGFBR1 (transforming growth factor beta receptor 1)
- TMEM212 (transmembrane protein 212)
- TRAF2 (TNF receptor associated factor 2)
- USP20 (ubiquitin specific peptidase 20)
- VIPR1 (vasoactive intestinal peptide receptor 1)
- YY2 (YY2 transcription factor)
- ZNF350 (zinc finger protein 350)
- ZNF711 (ZFX family zinc finger ZNF711)
- ZNF747 (zinc finger protein 747)
- ZNF750 (zinc finger protein 750)
- ZNF770 (zinc finger protein 770)
- ZNF862 (zinc finger protein 862)
- ZSWIM1 (zinc finger SWIM-type containing 1)
